ITK KO MOUSE GSE12465 SAMPLE 1553
Mus musculus, KEA3, kinase perturbations GEO library

Content: genes that change after a single kinase is perturbed (GEO study)

Genes (253):
Chaserr, 3930401B19Rik, 6720418B01Rik, A130040M12Rik, Morf4l1-ps1, Abracl, Abtb2, Acp5, Actb, Actn1, Actr6, AI467606, Armcx2, Atp10d, Atp6v1d, Bach2, Btg2, Bud31, C230085N15Rik, Calm1, Capza1, Card6, Cat, Ccm2, Ccr7,
Cct5, Cd28, Cd3g, Cd69, Cd96, Ciao2b, Cmtm6, Cnn3, Coro1a, Cox7a2l, Crlf3, Cxcr4, Cyb5a, Cytip, D730035F11Rik, Dapl1, Ddit4, Ddx39a, Dgka, Dhx15, Dhx40, Dmac2l, Dmxl1, Dnaja1, Dnajb1,
Dock11, Edem1, Eed, Eif1, Eif2s3x, Eif3f, Eif3h, Emb, Emg1, Enc1, Eno1b, Erdr1x, Ero1a, Esyt2, Ets1, Fam117a, Fam168b, Fam78a, Fbxo11, Filip1l, Fkbp1a, Foxp1, Gigyf1, Rps18-ps6, Gm10268,
Gm10335, Gm10709, Gm11346, Taf9-ps, Gm12481, Gm12508, H3f5, Rpl37rt, Gm19579, Gm20559, Gm3150, Gm5643, Gm6402, Gm6788, Gm8203, Gpr18, Grk6, Grpel1, Gt(ROSA)26Sor, Gucd1, H2-Q7, H2ac25, Helz2, Hmgn2-ps1, Hnrnpa1,
Hsd11b1, Hsdl1, Icam2, Ice1, Ifi47, Ifit2, Igkv6-23, Itm2a, Kbtbd2, Kdm3a, Klf2, Klhl6, Kpna4, Lamtor5, Lef1, LOC100045848, LOC100503055, LOC100503297, LOC100503721, LOC100504120, LOC381765, LOC630855, LOC665506, Lrif1, Lypd6b,
Mcl1, Mdh2, Med20, Mettl9, Mfhas1, Mgst2, Mndal, Ms4a6b, Msn, Myl12a, Nae1, Nlk, Nme2, Npc2, Oxct1, P2ry10, Paip2, Pam16, Pcbp1, Pcbp2, Pcnx3, Pdk1, Pdlim4, Pik3ip1, Pik3r5,
Plekhg2, Ppp1r13b, Prkd2, Psmb3, Pttg1, Ifi209, Rab3ip, Rack1, Ranbp10, Rap1b, Rasa2, Rasa3, Rgcc, Rgl2, Rgs19, Rnf167, Rp9, Rpa1, Rpl10, Rpl12, Rpl14, Rpl15, Rpl26, Rpl27, Rpl28,
Rpl31-ps12, Rpl35, Rpl35a, Rpl39-ps1, Rpl6, Rpl7, Rpl7a, Rpl8, Rplp0, Rps11, Rps15a, Rps17, Rps25, Rps26, Rps5, Rps7, Rsrp1, S1pr1, S1pr4, Samd9l, Saraf, Sat1, Satb1, Scp2, Selenop,
Sell, Sesn1, Sgk1, Shisa5, Sit1, Skp1, Slc12a7, Slc25a5, Slc28a2, Slc35b3, Slc44a2, Smad4, Smad7, Sptan1, Srp72, Ssh2, St8sia6, Taf1c, Taldo1, Tcf7, Tcp11l2, Tdrp, Tes, Tesc, Tgfbr2,
Tgfbr3, Tlr1, Tmem123, Tmem128, Tmem131, Tmem71, Tpm4, Tprg1l, Trappc8, Trat1, Trav9d-3, Trim56, Trrap, Tsc22d3, Tstd2, Ttc13, Tuba1a, Tubb5, Twf2, Txnip, Uba52, Uspl1, Wasf2, Xist, Zfp53,
Zfp809, Zfp871, Zfp955a
